Silenced gene: MCM3AP
Species: Homo sapiens
Database: CM4AI KOLF21J CRISPRi Gene Perturbation Atlas, Harmonizome

Up-regulated genes (262):
KLF4, TMEM151A, MYOM3, C11orf91, COLQ, STAB1, SRL, TDRD1, DNAH2, CDHR4, APOB, DDTL, BMP8A, ZNF804B, ALOX15B, MYO16, ANKRD55, PSPN, ARHGAP20, CLEC4D, IRX3, GRIA2, PLGLB1, ISLR, KCNK18,
BZW1, KHDC3L, TSNAXIP1, TEKT3, LACTBL1, GOLGA6D, FAM171A1, TCERG1L, STRC, FGL2, KCNAB1, TEF, CAMP, OS9, VDAC3, KLRB1, FAM86B1, FPR3, AANAT, PLAC8, ASAH2, HPX, PLCB2, ENTPD7, NFIX,
MPP4, GREM2, GABRR3, EPHB3, CCER2, ADD2, ERP27, FABP9, HES7, IL2RA, ZAP70, TMEM135, ZNF214, MBP, ANXA9, ADAM8, SLITRK1, HTR1E, CYP27B1, GATA2, CX3CR1, TMPPE, CDC23, FAM167B, C1QL2,
OVOL3, CABCOCO1, UBE2B, RDH16, ATG9B, MS4A15, SPA17, FBXL22, SCOC, PMCH, KBTBD12, SPINK14, SP9, HAPLN2, LOC114841035, SPDYE12, ENO4, ITGA10, RTTN, LOC124903317, SNPH, NLRP14, MTNR1B, VAPB, CLEC19A,
EXOC3L1, NDUFA3, GRM6, CAPN14, SLC6A4, MC5R, CXCL2, MGAM, NRG4, WWP1, GDF6, COL6A5, NIM1K, EFS, PGA5, PFN4, OVOL1, MYPN, AK5, USP17L1, PODNL1, SAMD10, CDHR5, DCUN1D1, CTRL,
ENTPD3, SLC18A3, MYLK2, KLF12, C19orf67, PRSS21, TLE7, UCP1, FNDC1, CSDC2, SPINK9, DNAJC5, IL12A, CPLX1, COL11A2, HLF, CSF1R, RASGRP3, EPHA5, BMP3, TRIM5, ENTPD2, ADGRF5, QRSL1, NSG2,
RFPL3, ZC3H12D, PCDHA9, COL5A2, TACR2, HRCT1, INKA1, ABCA10, C15orf40, NLRP6, KCNA3, CCDC24, GDF10, DYNLRB2, AADACL3, BIRC3, NDUFAB1, AQP5, WFDC13, ZNF396, OR56A3, CRYGN, CCDC158, SAMD5, FAM167A,
PCDHGB1, OTUD6A, TTLL2, CARD14, UNC5CL, ITIH6, PRSS22, TIGD7, AHNAK2, FAM9C, PRSS33, IL18R1, APBB1IP, SLC28A2, ZNF771, KLRG2, ZP2, PCDHB10, SIM1, HSF4, VARS1, FSTL3, GREM1, FRRS1, ZACN,
DHX40, DMAP1, DDX47, OPRL1, RGS9BP, ADIRF, ATP12A, GSC, RAC2, SH3TC1, AQP1, KCNA5, GH1, CLIP4, DERPC, HCK, NTSR2, SLC22A11, KLK4, SLC22A6, EFCAB9, MOS, CDR2, MUC5B, MRGPRE,
BTNL9, CD79A, UBXN8, TCEA3, MRPS16, F7, HLX, ABCC4, ADRA2A, NLRP1, PSD4, LAMB4, TRIM65, SPINT4, SH2D1B, KCNA7, PPIG, CA1, TMEM210, GSTT4, NANOS3, SEMA3G, ADGRG1, IL4, KRT83,
ERN2, CCS, TUBB8, HTRA4, FBXO40, GABRA1, RUBCN, RNPEPL1, CRYGA, FOXL2NB, TOR4A, IL31RA
